Set: Validated hits, PMC4062067 (Table2)
Species: Homo sapiens
Database: Enrichr library Table Mining of CRISPR Studies
Study: PMC4062067
Set type: hits from tables of published CRISPR screens

Genes (16):
- CEP95 (centrosomal protein 95)
- DHFR (dihydrofolate reductase)
- EIF4B (eukaryotic translation initiation factor 4B)
- ELF5 (E74 like ETS transcription factor 5)
- IMMT (inner membrane mitochondrial protein)
- LAMTOR3 (late endosomal/lysosomal adaptor, MAPK and MTOR activator 3)
- MGLL (monoglyceride lipase)
- MMD (monocyte to macrophage differentiation associated)
- PON3 (paraoxonase 3)
- PTPN2 (protein tyrosine phosphatase non-receptor type 2)
- RHOXF2 (Rhox homeobox family member 2)
- SLC52A3 (solute carrier family 52 member 3)
- STX3 (syntaxin 3)
- TMEM150A (transmembrane protein 150A)
- USPL1 (ubiquitin specific peptidase like 1)
- ZFP64 (ZFP64 zinc finger protein)
